PCID2
Homo sapiens, Harmonizome dataset LINCS L1000 CMAP CRISPR Knockout Consensus Signatures

PCI domain containing 2. PCID2 is expressed in immature and early-stage B lymphocytes and regulates expression of the mitotic checkpoint protein MAD2 (MAD2L1; MIM 601467) (Nakaya et al., 2010 [PubMed 20870947]).[supplied by OMIM, Jan 2011] (NCBI Entrez Gene Database, 55795)

Link: https://ncbi.nlm.nih.gov/gene/55795
Set type: gene perturbation
Association: gene-gene associations by differential expression of gene A following perturbation of gene B
Measurement: gene expression by L1000 assay

Increased expression (249):
SLPI, S100A8, IFI27, DNAJA3, ADI1, SERPINB5, KRT13, MAGEA3, STC2, ABLIM1, LGALS13, IL1RN, GJA1, KRT17, KRT15, GSTM3, GBP1, FRS2, TM4SF1, SERPINB2, NTRK2, KRT14, CD55, SLC39A14, CFD,
SCGB2A2, CXCL10, ACKR3, HSPB8, S100A9, ANXA3, DUOX2, GPRC5A, AMIGO2, PBX1, BEX1, S100A2, ADM, KANK1, PPP1R3C, AKR1B10, CEACAM6, IFI44L, AQP1, MAGEA12, GOLGA8A, CXCL11, LYZ, PSCA, TASOR2,
GBP2, BST2, TRIM22, MX2, TFF1, TRIM29, KYNU, SCGB1D2, SERPING1, TLCD3A, MYOF, MX1, CLEC2B, S100A12, SYNM, DSG3, ADGRG6, KRT5, SOX9, PRAME, C1QB, KRT6A, FABP4, CRYAB, GNG11,
DSC2, SLC2A10, TCN1, MTCL1, ASNS, ANXA10, TMEM45A, TNFAIP6, VCL, UAP1, OAS2, GABRP, ZBTB35, CFB, HBB, GSTA1, IL6ST, SPRR2B, TICAM1, MSX1, APOL1, SPRR3, KRT16, TSPAN13, GATM,
TBX3, IL6, IFI44, PLCB4, GRAMD2B, S100P, PFKFB3, IFI16, SFRP1, RSAD2, SLC19A2, KRT23, PI3, BAZ1A, FXYD3, IFIT1, PRRC2C, DHRS2, TENT5A, LAMC1, DDX3X, KRT18, APOBEC3A, KRT6B, CYP26B1,
ATP9A, FOXF2, MNDA, PEG3, CSRP3, KCNJ15, DOCK9, ATF3, TP63, ANXA1, FNDC3B, XIC, RIPOR2, ID4, PHACTR2, KLK11, EGFL6, SERPINB8, GOLGA8H, EHBP1, REEP1, CLTB, SPRR1B, SELE, KLK10,
NIBAN1, HK2, HPGD, COL4A5, ARID4B, LYPD3, MYBPC1, CSTA, XAF1, DKK1, STAT6, TGFBR3, CSAD, TFAP2C, TLE4, ADAM12, COL4A6, SERPINB9, TRIM16, C1QA, TNFSF10, BAZ2B, LY96, DLG1, GRK5,
SOX11, PIM1, CRCT1, KCNJ2, SLCO4A1, LGALS3BP, FSTL1, CD93, PLXNC1, MAP3K7CL, MS4A3, KRT7, JCHAIN, TFF2, GLUL, TNFRSF1A, WNT5A, STK10, EPHA2, FAM13A, CRISP3, SMARCA2, ITK, GIMAP4, COL4A1,
DENND5A, PLBD1, PPP1R12A, COL5A2, C1S, ADCY7, PTHLH, CDKN1A, PMP22, RAPGEF2, HSPA4L, PLAUR, VNN1, CSRP2, PITX1, SMAD4, AVIL, YAP1, TACSTD2, SERPINB3, SPRR1A, FERMT2, ZBED2, PPBP, HHEX,
CAND1, SERPINB4, HECA, PEG10, ADCY9, CLU, IFIT3, MGST3, SH3GL2, CLIC3, MAGEA11, CHSY1, PRSS21, CREB3L2, CX3CR1, SLC2A1, DYNLT1, CLCA2, ZNF750, UPK1B, CD163, KDM7A, PCSK6, COBL

Decreased expression (249):
NFKBIE, NUSAP1, NVL, DEGS1, CHP1, RPS4Y1, RAMP1, ZNF589, EPHB2, IARS2, RBM3, BPIFA1, FXYD2, IL17RB, HMGB3, CD9, CYP1B1, PLN, IDH2, MDK, GRB7, RB1, CLDN3, H2AX, RCBTB2,
ANPEP, THBS1, TUBB2A, EMX2, SNAP25, PCDH9, CD1C, PCSK1N, LGALS1, GLB1L2, CCL21, DHDDS, QPCT, ADAT1, TCTA, NUTF2, BPHL, CLDN8, GUCY1A1, CD1B, BSPRY, HS3ST2, TMC5, CTBP2, GINS2,
RFC2, CHRNA3, PDE9A, POSTN, TADA2A, GINS1, E2F2, NPY, CRIP2, SSR3, DHFR, PRR7, CD52, CD84, MIPEP, LPAR1, REG1B, CD1E, CD209, LAMP5, GJB1, GARS1, TARP, SPTSSA, WT1,
AMDHD2, PAK1IP1, CENPU, ABHD11, HMGB2, BACE2, ARID4A, SPRY1, SLC37A4, TNFSF13B, OAT, EEF1D, CDC45, GALNT6, CXCL14, EPRS1, VWA5A, TRIB2, FASN, MEN1, SPRED2, ENC1, STYXL1, CEP15, COMP,
TOR3A, MSMB, H2AC25, NANS, SPRY4, PAGE4, SCAND1, UCHL1, GNMT, TNFAIP3, POU2AF1, MIS18A, ECHS1, PPP1R7, RAB3B, ANAPC15, MYH11, LPXN, MAZ, FAR2, AKIRIN1, DNTT, POLE3, MCM7, KDM5D,
AEBP1, GPX4, EPHB6, ASMTL, PCCA, MCAT, CDCA4, OGDHL, TXNDC9, BIRC5, CBX3, ASRGL1, ZG16, PAEP, CD8A, NDUFB7, TUBB3, RGS17, ADGRG2, ATP8A1, ST6GAL1, CRYL1, AKR7A3, MCOLN1, NCAPD3,
GSTZ1, LGALS3, CD81, CLEC11A, TRAF5, CD320, ACP6, PRELP, NUP210, SASH3, MCM5, HSD11B2, TUBB4B, DTYMK, BIK, VEGFA, AHCY, SLC25A6, MRPL23, TM7SF2, MOXD1, ATP2A3, CCL13, PTPRO, CIAO3,
ALOX15B, UAP1L1, ANXA4, ACSL3, SIGIRR, UROS, HOMER3, SLC3A1, LOXL1, GRK2, TMX4, CES1, TMEM131L, ATP6V0D1, PDLIM3, DDX11, BGN, CTDSPL, LACTB2, ARPC1B, TBCD, GUK1, RNASE6, CAMP, GUCA2A,
SLC26A3, CRYM, FKBP5, TRAPPC2L, PRPF4, FEN1, POLR2I, THAP11, PDPK1, WFDC2, YTHDF1, MAGT1, ADH1B, GGT5, NPIPB3, AURKA, ABHD2, SCNM1, AGR2, IFT27, CDC20, DHCR24, MAD2L1BP, HAUS2, HPRT1,
PKN1, STAB1, PCGF2, FCGR2B, IER5, PGAP3, CDH1, CD180, CLDN10, POLR2J2, AQP8, EPCAM, LIAS, DHRS11, APOM, VGF, CRYBG1, MS4A12, SLC44A4, POLE2, OCRL, REPIN1, TBC1D16, MCM2
